Organism: Mus musculus
Source: KnockTF
Method: differential expression after knockdown or knockout of a transcription factor or cofactor; direction is not given

Most changed genes, in the source's order (200):
Ccl21a, Klk1b24, Fn3krp, Akr1a1, Ocel1, Synpo2, Rapgef3, Rit2, Abhd1, Serpina1d, Ppp1r11, Snhg3, Mospd3, Gm3893, C2, Rpgrip1, Timm9, Cap1, 2900052N01Rik, Slpi, Klk1b3, Gm5148, Gtf2e1, Egfbp2, Nexn,
Pglyrp1, Zfp874a, Sln, 4930447C04Rik, Ccnb1ip1, Tbc1d22a, Pisd-ps3, Or8b54, Slc2a5, Ramp3, Rrp7a, Myl1, Kdm1a, Rfng, Anxa8, Rundc3a, Ccnd1, Mamdc2, Atp6v1c2, Slitrk6, Eif2ak2, Tgds, Crhbp, Cacng8, Dhrs7b,
Ttr, Bpnt1, Tmem38a, Arln, Irx1, Ppwd1, Ptgr1, Srrt, Pmaip1, Dbpht2, Slc17a7, Mitf, Mrpl33, Iqcg, Atxn7l3, Lrrc4b, Cnpy3, Hjurp, Vipr2, Scn1a, Ddn, Dlg4, Sirt2, Kit, Apoc1,
Ncdn, Iqgap2, Vsnl1, Pou6f1, Mmel1, Mrpl11, Tnnt1, Atp8a1, Pop4, Npy2r, Ring1, Tmem44, Elfn2, Cthrc1, Camta2, Fcrl2, Sp1, Gckr, H2-Aa, Lta, Bfsp2, Trpc3, Slc2a4, Hsd3b1, Zic1,
Zfp69, Sik1, Acad9, Ppp1r9b, Vmn2r29, Sult6b1, Ube2m, Cybrd1, Git1, Ctxn1, Slc5a5, Bend4, Usp53, Rapgefl1, Actb, Cabp7, 1700025G04Rik, Sympk, Pdk4, Rgs16, Ptprn, Ctif, Cfl1, Cxadr, Fscn1,
Neurl1a, Kcnab2, Grm2, Gabra4, Myl12a, Zfpm2, Scyl2, Slc25a47, Fign, Il12rb1, Zfp68, Smpx, Egr2, Mblac1, Gdi1, Agt, Dcst1, Stac2, Cldn5, Azgp1, Fxr2, Ptprb, Kcnj11, Cdkn1a, Syp,
Atp1b2, Gprin3, Hspb8, Cd59a, Sorl1, Nfatc2ip, Pfdn4, Rpp25, Bcl11b, Tnfrsf25, Cyp4x1, Strn4, Scn1b, Psg16, Cx3cr1, Mup4, Scn3a, Cul9, 1600014C23Rik, Dpm3, Palm, Pde2a, Adi1, Uqcc6, Pacrg,
Peg3, Efna3, Cbln1, P2ry13, Aars2, Gpc4, Arpc4, Xlr4b, Sema3e, Mpped2, Adra1b, Or10ad1c, Siglech, Mtmr3, Pgbd5, Add1, Ankrd24, Gm2897, Cmtm2b, Ddx4, Xaf1, C3, Fmnl1, Cbl, Lmod3

Perturbed factor: En2 (DataSet_11_037)
